Gene list: BRD-U70626184_BI-2536_HA1E_24_h_3.33_um
Species: Homo sapiens
Database: Harmonizome dataset LINCS L1000 CMAP Signatures of Differentially Expressed Genes for Small Molecules
Set type: small molecule perturbation
Association: gene-small molecule associations by differential expression of gene following small molecule perturbation
Measurement: gene expression by L1000 assay

Increased expression (58):
- PRKAR2B (protein kinase cAMP-dependent type II regulatory subunit beta)
- TNFRSF11B (TNF receptor superfamily member 11b)
- HERC5 (HECT and RLD domain containing E3 ubiquitin protein ligase 5)
- WDTC1 (WD and tetratricopeptide repeats 1)
- LY6E (lymphocyte antigen 6 family member E)
- GPM6B (glycoprotein M6B)
- SRGN (serglycin)
- STAT1 (signal transducer and activator of transcription 1)
- PCP4 (Purkinje cell protein 4)
- H2BC5 (H2B clustered histone 5)
- HERC6 (HECT and RLD domain containing E3 ubiquitin protein ligase family member 6)
- IRF9 (interferon regulatory factor 9)
- BTBD3 (BTB domain containing 3)
- ENO2 (enolase 2)
- CLIC3 (CLIC family member 3)
- IFIT1 (interferon induced protein with tetratricopeptide repeats 1)
- TMT1A (thiol methyltransferase 1A)
- EXOSC4 (exosome component 4)
- RPS4Y1 (ribosomal protein S4 Y-linked 1)
- BEX3 (brain expressed X-linked 3)
- UGCG (UDP-glucose ceramide glucosyltransferase)
- ISG15 (ISG15 ubiquitin like modifier)
- HPGD (15-hydroxyprostaglandin dehydrogenase)
- ASS1 (argininosuccinate synthase 1)
- PLEK (pleckstrin)
- WFDC2 (WAP four-disulfide core domain 2)
- VCAM1 (vascular cell adhesion molecule 1)
- H2BC12L (H2B clustered histone 12 like)
- EPN2 (epsin 2)
- REC8 (REC8 meiotic cohesin complex component)
- IFI27 (interferon alpha inducible protein 27)
- CHI3L1 (chitinase 3 like 1)
- OAS1 (2'-5'-oligoadenylate synthetase 1)
- HLA-C (major histocompatibility complex, class I, C)
- ASRGL1 (asparaginase and isoaspartyl peptidase 1)
- HLA-G (major histocompatibility complex, class I, G)
- AGTR1 (angiotensin II receptor type 1)
- DNAJC12 (DnaJ heat shock protein family (Hsp40) member C12)
- PSMB8 (proteasome 20S subunit beta 8)
- HLA-F (major histocompatibility complex, class I, F)
- KAZN (kazrin, periplakin interacting protein)
- H2BC12 (H2B clustered histone 12)
- HLA-B (major histocompatibility complex, class I, B)
- 1060P11.3
- CHAC1 (ChaC glutathione specific gamma-glutamylcyclotransferase 1)
- AKR7A2 (aldo-keto reductase family 7 member A2)
- SFN (stratifin)
- TAP1 (transporter 1, ATP binding cassette subfamily B member)
- SEL1L3 (SEL1L family member 3)
- MX1 (MX dynamin like GTPase 1)
- KDM5D (lysine demethylase 5D)
- EIF1AY (eukaryotic translation initiation factor 1A Y-linked)
- BST2 (bone marrow stromal cell antigen 2)
- DDX3Y (DEAD-box helicase 3 Y-linked)
- IFI6 (interferon alpha inducible protein 6)
- PSMB9 (proteasome 20S subunit beta 9)
- DDIT4 (DNA damage inducible transcript 4)
- CXCL13 (C-X-C motif chemokine ligand 13)

Decreased expression (79):
F13A1, CXCL12, KLF2, SCGB2A2, IGHM, APOD, THBS2, TGFBR2, EIF5, FGG, IGF2BP3, SERPINE1, ALDH1A3, ADAM9, CDK4, IGFBP3, PMM2, BPHL, AEBP1, VTCN1, ICAM2, SNX7, ZBTB18, PIP, FBXL12,
BAALC, HES1, EIF4G1, FGB, INHBA, TM9SF3, KDELR3, TIMP3, TMEM204, RIOX2, PDGFRA, DPYSL3, DEPP1, SLC12A2, MELK, LRRFIP1, COL11A1, VCAN, SPARC, CPE, IL7R, EIF5A, METTL1, MRPL19, SEC63,
TOX3, ABAT, DIPK1A, AZGP1, SRPX2, IER3, ZNF395, ALCAM, EMP1, FST, TAF1D, FABP7, DKK1, IQGAP1, SFRP1, POPDC3, NEAT1, SOX9, TUBB2A, IFRD2, PDIA3, XIST, MAP4K4, LRIG1, IL1RAP,
DYRK2, BZW2, WASHC4, RGS5
